Experiment: KMT2A KO MOUSE GSE24964 CREEDSID GENE 3008 UP
Species: Mus musculus (genes given as human orthologs)
Database: ChEA3 benchmark signatures
Content: genes that go up after a single transcription factor is knocked out, knocked down or overexpressed (GEO study)

Genes (252):
LHFPL6, PARK7, ERO1A, SPECC1, EIF1B, MYH10, TM4SF1, HSPG2, CD24, SINHCAF, YBX3, AURKB, VCL, COL1A1, FOXG1, ATP8B1, RNF141, DPYSL3, PVR, CYFIP1, SDC4, ERC2, CXADR, FAU, CAPZB,
LRRC8C, GBE1, ITM2A, HBEGF, ADIPOR2, IPO7, PLOD2, SYNGR1, PKM, RPL5, YWHAE, ITGA6, MAP2, ROCK2, DCN, TEAD1, ERGIC1, G2E3, FBLN1, HID1, CFL1, TIMP1, NDRG1, CYSTM1, ALDH18A1,
SERINC2, COX11, EPHA2, DBN1, FEM1B, RPLP0, PSAT1, PODXL, AK4, PSMD8, DUSP1, DTNA, FBLN2, BNIP3L, OSR1, MAPKAPK2, H4C4, NARS1, PDPN, DDAH1, EMP2, MBNL2, ALDH1L2, PCDH18, FADS1,
FLT1, ANXA5, OTUB1, SLC16A3, SDC3, TINAGL1, EGLN3, TUBB2B, MGARP, ITGAV, SH3KBP1, CKB, STIP1, PGK1, SLC44A2, GPRC5A, LOXL2, GAS2L3, CTSZ, IGF1R, UGCG, UCK2, PIK3CB, TIMP3, EIF4B,
TGM2, KLF5, ANKRD1, FOXF1, IQGAP1, RRAS, SKIL, ABCC1, VDAC1, NRCAM, LAMA5, CCNA2, PDGFA, RPS2, JAG1, EZR, FARP1, IDH2, RPLP1, CLYBL, FBLIM1, ALCAM, LDLR, JUN, MKI67,
PTGS2, IL13RA1, DUSP14, CTSL, EDIL3, ACTG1, SMC2, ITGA3, MT2A, PIGQ, CCN1, RGS16, CDH2, KLF6, ANXA2, RHOA, CDC42EP3, RRAS2, MAPK6, RAB6A, BNIP3, INHBA, KPNA3, ACTA2, CCN2,
GNAI2, ENO1, PRR11, APP, GADD45B, GM2A, HTRA1, HSPA9, BASP1, RPS3, FXYD5, HSP90AA1, TMEM176A, BUB1, RPL3, PGM2L1, CTSC, RPS5, RPL4, IER3, ATP2B4, FAM171B, SERPINE1, CCNB2, ODC1,
VEGFA, NES, VLDLR, SLC2A1, TSPAN7, EFNB2, SBF2, IPO5, PFKP, SMC4, RNF126, TUBB6, TPT1, NCAM1, ALDOA, AMPD3, CD44, COL8A1, HPSE, RACK1, BMP4, MSN, TPM1, SLC44A1, AFDN,
RPL28, CLK3, CEP55, ITGA5, ENO3, CAMK2N1, CYFIP2, FHL1, TNC, TFRC, MFGE8, TMEM176B, PLXNA4, CNN2, ME2, RPL18, EMP1, IARS1, REEP4, ANXA3, PAK1, CCND1, YBX1, SLC20A1, OXSR1,
GOT1, ZSWIM6, STC1, TCP1, DHRS1, CD34, MAP1B, ATP5F1A, ECT2, TNFSF18, NDRG2, ENPP5, RO60, ANLN, PRELID2, FLNB, ACTN4, SF3B1, ZDHHC2, ASNS, CAP1, GPC6, TES, LDHA, TMEM171,
FYN, RND1
